# Airway Epithelium Infected Bocavirus GSE102392 1

Organism: Homo sapiens
Source: Enrichr library RNAseq Automatic GEO Signatures Human
Set type: genes differentially expressed between conditions of a GEO RNA-seq study

Up-regulated or higher (250):
ATF4 TNFRSF10A TLR2 BAK1 HR WDHD1 MPZL2 PRRX2 CDC45 CDK2 NCOA4 H2AZ1 E2F1 MAD2L1 BTG3 HLA-DPB1 VMP1 H2AC8 NFKBIA LIG1 IRAK3 CHEK1 ASS1 KNL1 H4C4
TOP2A VEGFA ARRDC2 PCNA FBXO32 PIGR MCM5 PIP HLA-DRB1 H4C1 ORC1 TTK GCH1 IGFBP3 CCNA2 NDRG1 CCND3 GABRP CLIC4 BRCA1 ARHGAP11A WDR76 DEPDC1B SLC5A8 TNC
MYO3A IRF1 CBX3 NEK2 BRCA2 CFB CFI SAA2-SAA4 ZC3H12A IGFBP7 CDCA2 FANCI CP TMEM165 EIF2S2 CDC20 C1S SLPI TNFAIP3 TONSL H4C8 GJB2 CIT ANLN RFX5
HLA-DMA FANCD2 KIF20A AURKB HLA-B ICAM1 STC1 MACC1 CENPH PI3 LCN2 FANCA DPYSL3 RHOV SKA3 SLC5A3 CENPF ASF1B PLAT APOL2 SERPINA3 KIF14 KNTC1 ORC6 ITGA5
MCM10 NCK1 IL4R DERL3 ATAD2 L3MBTL3 SPAG5 STMN1 SLC12A2 ADAM8 GAS2L3 YES1 OLFM1 GNG10 RNF145 H3C2 TYMS MCM2 UGCG FAM111B HLA-DQB1 DEPDC1 H1-5 AKR1C2 COL9A2
SAT1 B2M DIAPH3 ECT2 HELLS KIF2C XBP1 MASTL TNFAIP2 FGFR3 IKBKE SLC34A2 ALDH1A3 NSD2 AEN BUB1B IFNGR1 TACC3 VMO1 NUSAP1 MMP10 TNFRSF10D CDK1 SAA1 BPIFA1
DOC2B PRC1 CXCL1 TSPAN2 ZWINT PXDN PAPSS2 MCM6 PPFIA4 CLSPN HLA-DRA MKI67 ASPM HLA-DRB4 SBNO2 S100P NUF2 DTL IQGAP3 ZNF367 BIRC3 KIF23 PDZK1IP1 RARRES1 RDH10
C1R MSMB IRS1 KIF15 ID2 ARRDC3 RAD54L PLK4 DRAM1 TRIM31 CENPK CENPU CSF1 TCIM HLA-DPA1 PTHLH MTHFD1L H1-4 USP13 UHRF1 TK1 C3 EGLN3 LDHA SPIRE1
ID1 AKR1C1 BMAL2 CENPE LAPTM5 HLA-A DHFR OSMR UBD CASP3 ETS2 TNFRSF10B EDN2 STOM NCOA7 CEP55 CXCL3 ITGB6 CXCL8 KLF10 LRG1 NFKB2 MMP13 CD74 CDC20B
ADM CFH PGF CCNB1 TPX2 HMMR TNFRSF6B AKR1C3 IER5L HLA-DMB CCNO MCM7 H4C3 PTTG1 PLK2 NINJ1 HLA-DRB5 MAN1A1 ADGRB2 BUB1 SAA2 TCF19 INPP5D TPM2 ACKR3

Down-regulated or lower (250):
A2M AADACP1 ABCC5 ACACB ADA2 ADAMTS9 ADCY10P1 ADGRF2P ADGRV1 ADRB1 AHNAK AHNAK2 ALDH3A1 ALDH3B1 AMPD3 AMY2B ANKFN1 APCDD1 APPL2 ARHGAP32 ARHGEF28 ARHGEF7 ARSD ATF7 ATP7B
ATXN1 ATXN7L1 C14orf132 C1orf21 C1QL2 CATIP CD38 CDC14A CEP126 CFAP70 CH17-472G23.4 CHKA CHL1 CHN2 CHST9 CKB CLDN8 CLU CLYBL CNNM2 COLQ CRIP1 CSKMT CSMD1 CSPG4P12
CSRNP3 CUBN CYP4B1 DAAM1 DLEC1 DNAAF8 DNAJA4 DOCK8 DROSHA DZIP1L EP300 EPB41L4A EPG5 EPPIN ESR2 EXOC6B EXPH5 FAXDC2 FMO2 FOXO3 FOXP2 FRAS1 FTO FYB2 GAS2L2
GPAT3 GRIK2 H3P6 HSPD1P21 IDS IGF1R IGFBP5 IGSF10 IKZF4 IL16 INO80D IPO7P2 IQCN ITGA4 KAT6B KCNA1 KCNB1 KDM1B KIAA1549 KIAA1671 KIF21A KLF9 KLHL32 KLRG2 KMT2C
L3HYPDH LATS1 LHX6 LPIN1 LRRC37A17P LRRC37A4P LRRC37B LRRC46 LRRC71 LSS LY75-CD302 MAGED2 MAML2 MAST4 MT-ATP6 MT-ATP8 MT-CO1 MT-CO2 MT-CYB MT-ND1 MT-ND2 MT-ND3 MT-ND4 MT-ND4L MT-ND5
MT-ND6 MTATP6P1 MTCO1P12 MTND2P28 MTRNR2L4 MTSS1 MTUS2 MUC15 NARS1P2 NCOA2 NCR3LG1 NEK9 NFASC NFIA NHS NOS2 NSUN7 NWD1 NYAP2 OLFML1 OPHN1 OR7C1 PADI4 PBX1 PCLO
PDE4DIP PIEZO2 PIK3R1 PLA2G3 PLA2G4F PLCB4 PLEKHA5 PLEKHG7 PLEKHM3 POGZ POU2AF1 POU2AF3 PPARGC1A PPARGC1B PPDPF PRDX5 PSD3 PTCH2 PTGER4 PTGFR PTPRC PTPRZ1 PZP RAD17P1 RASSF5
RGPD2 RIBC1 RIMOC1 RNF150 RP11-536C10.3 RPL12P7 RPS21P4 RUNX1 RUNX2 SAMD12 SCGB1A1 SEC14L5 SETBP1 SHISA6 SHROOM4 SLC22A15 SLC23A1 SLC2A5 SLC7A8 SLCO2A1 SLIT1 SMG7 SNTB1 SOX5 SPATA13
SPON2 SPRED2 SRGAP1 SRGAP3 STEAP3 STPG2 SYDE2 SYTL3 TACR1 TBC1D5 TCP11X2 TENT5C TFCP2L1 THSD4 TMCO6 TMEM131 TMEM37 TMT1A TNRC6B TNRC6C TOB1 TOGARAM2 TP53INP2 TRAK1 TRERF1
TTC34 TTLL6 TTLL9 UBQLN2 UBQLN3 UCP2 UNC5C USF3 USP17L11 USP54 VEPH1 WDR72 WDR74 WNK1 ZBTB37 ZC2HC1A ZC2HC1C ZC3H6 ZFHX3 ZMAT1 ZNF354B ZNF608 ZNF703 ZNF717 ZNF862

Study: GSE102392
